Gene set: GSE86021 0 V 1 CRENOLANIB MOUSE
Species: Mus musculus
Database: Enrichr library RummaGEO DrugPerturbations 2025
Study: GSE86021
Set type: genes differentially expressed after treatment with a drug or compound
Resource: https://rummageo.com/

Up-regulated or higher (92):
Pak1, Pfdn5, Nprl3, Serpinh1, Mex3d, Nr1h3, Zbed4, Ppp1ca, Fdps, Tceanc, Malsu1, Phldb1, Sap30l, Rflnb, Tecr, Atp6v1g1, Psap, Lgals1, Trib3, Rpl3, Hyal2, Naxe, Pet100, Rpl41, Rps4x,
Pin1, Fth1, Pkm, Rps27a, Cntrob, Wdr38, Ctsb, Map1lc3b, Rps6, Psma7, Rps18, Zfyve19, Fgf10, Hspa8, Tmem120a, Ptma, Rps19bp1, Atraid, Lgals3, Rps19, Zscan22, Trnau1ap, Aldoa, Nupr1, Prdx1,
Cope, Mif, Matcap1, Cct7, Slc25a25, Rpl35, Nuf2, Pigw, Nudt7, Ubald1, Eif4ebp1, FTL, Bsg, Grpel1, Myg1, Rpl18a, Rpl13, Ndufb4, Stx5a, Lamtor5, Ndufaf3, Tpi1, Rps11, Fam162a, Faxc,
Vps28, Spsb3, Arhgef11, Dnaaf1, Zfp592, Sub1, Rps5, Napa, Slamf1, Dus2, Rpl32, Xrcc3, Serf2, Cd63, Polr2k, Higd1a, Fdxacb1

Down-regulated or lower (166):
Abhd12, Actg1, Afg3l2, Ajuba, Ap4e1, Arhgef19, Arhgef28, Arhgef5, Atad5, Atrx, Baiap2l1, BOD1L1, Cbx4, Cd2ap, Cd72, Cdc42bpa, Cdk2ap1, Cdkl5, Cfap97, Chtf18, Col8a1, Cox7a2l, Crybg1, Ctr9, Ctsl,
D630045J12Rik, Ddx17, Ddx52, Dipk1c, Dkk2, Dnajc1, Dyrk3, Eea1, Eef1a1, Fam135a, Fam72a, Fkbp5, Gadd45a, Gapvd1, Gnai2, Gns, Gon4l, Gpnmb, Hdhd2, Hipk3, Hnrnpab, Hnrnph1, Hoxc11, Hsp90ab1, Hspa4,
Ifnar2, Igfbp4, Ik, Inafm2, Ino80b, Itpr3, Jarid2, Klhl28, Kmt2d, Lars2, Lats2, Maco1, Magi3, Man2a1, Map2k5, Mastl, Hgf, Mettl22, Mga, Mgp, Mme, Myh10, Myh9, Mysm1, N4bp1,
Ncapg, Nedd4, Nipa1, Noc2l, Nr2f1, Nsa2, Odf2l, Osbp, Pabir1, Pals2, Pax9, Pdpk1, Peli3, Pfkfb4, Pigh, Pla2g15, Plekhg2, Plekhm3, Pmepa1, Ppat, Ppp2ca, Primpol, Pkd2, Ptger1, Ptn,
Ptp4a3, Ptpn12, Rack1, Rad17, Rad9b, Rap1gap, Rassf8, Rbis, Ripk1, Rnf213, Rock1, Rpl12, Rpl18, Rpl19, Rpl23, Rpl7, Rpl8, Rplp1, Rplp2, Rps10, Rps15, Rps20, Rps21, Rpsa, Samd9l,
Sclt1, Sec16b, Septin11, Serpine1, Sfrp1, Sgip1, Sgtb, Slc38a6, Slc4a8, Sltm, Smarcc1, Smarcd1, Smchd1, Snrnp70, Sparc, Spred1, Sptbn1, Spty2d1, Srsf1, Ston1, Tasor2, Tent4b, Tmem165, Tmem191, Top1,
Tpr, Tra2a, Trpt1, Ttc3, Ttc39a, Ttll3, Tvp23a, Ube3a, Unc13a, Usp1, Vim, Wsb2, Ybx1, Zfp41, Zmat3, Zmym6
